Set: CPC008 A375 24H-BRD-K89209981-10.0
Species: Homo sapiens
Database: Enrichr library LINCS L1000 Chem Pert
Set type: genes differentially expressed after treatment with a drug or compound
Resource: https://clue.io/

Up-regulated or higher (133):
- IDS (iduronate 2-sulfatase)
- TCF20 (transcription factor 20)
- INTS9 (integrator complex subunit 9)
- ITGA2B (integrin subunit alpha 2b)
- CAPG (capping actin protein, gelsolin like)
- CST6 (cystatin E/M)
- UMPS (uridine monophosphate synthetase)
- ARID4B (AT-rich interaction domain 4B)
- DSP (desmoplakin)
- ITIH4 (inter-alpha-trypsin inhibitor heavy chain 4)
- AASS (aminoadipate-semialdehyde synthase)
- TJAP1 (tight junction associated protein 1)
- CLCNKB (chloride voltage-gated channel Kb)
- PLCE1 (phospholipase C epsilon 1)
- CHRNA5 (cholinergic receptor nicotinic alpha 5 subunit)
- ITGA4 (integrin subunit alpha 4)
- WASHC3 (WASH complex subunit 3)
- PRNP (prion protein (Kanno blood group))
- CEP68 (centrosomal protein 68)
- CEP76 (centrosomal protein 76)
- IFNGR1 (interferon gamma receptor 1)
- REEP5 (receptor accessory protein 5)
- HSPA1L (heat shock protein family A (Hsp70) member 1 like)
- APEH (acylaminoacyl-peptide hydrolase)
- NPM1 (nucleophosmin 1)
- ANGEL2 (angel homolog 2)
- HUNK (hormonally up-regulated Neu-associated kinase)
- ABCA5 (ATP binding cassette subfamily A member 5)
- TCP11L1 (t-complex 11 like 1)
- RPAIN (RPA interacting protein)
- STK17A (serine/threonine kinase 17a)
- IL13RA1 (interleukin 13 receptor subunit alpha 1)
- ITGB5 (integrin subunit beta 5)
- ABI2 (abl interactor 2)
- SYNRG (synergin gamma)
- CD47 (CD47 molecule)
- PHACTR1 (phosphatase and actin regulator 1)
- NCR3 (natural cytotoxicity triggering receptor 3)
- TAPBPL (TAP binding protein like)
- KCNMA1 (potassium calcium-activated channel subfamily M alpha 1)
- PATJ (PATJ crumbs cell polarity complex component)
- IGHMBP2 (immunoglobulin mu DNA binding protein 2)
- MT1G (metallothionein 1G)
- HUS1 (HUS1 checkpoint clamp component)
- CXCR5 (C-X-C motif chemokine receptor 5)
- ABCA4 (ATP binding cassette subfamily A member 4)
- IL12A (interleukin 12A)
- ULK2 (unc-51 like autophagy activating kinase 2)
- UBR7 (ubiquitin protein ligase E3 component n-recognin 7)
- FBLN2 (fibulin 2)
- IGHM (immunoglobulin heavy constant mu)
- IL16 (interleukin 16)
- ENDOU (endonuclease, poly(U) specific)
- FOXG1 (forkhead box G1)
- KHDRBS3 (KH RNA binding domain containing, signal transduction associated 3)
- ENSA (endosulfine alpha)
- TFEB (transcription factor EB)
- NOS2 (nitric oxide synthase 2)
- ALG12 (ALG12 alpha-1,6-mannosyltransferase)
- QKI (QKI, KH domain containing RNA binding)
- PTMA (prothymosin alpha)
- ADAMTS8 (ADAM metallopeptidase with thrombospondin type 1 motif 8)
- NRIP3 (nuclear receptor interacting protein 3)
- POU3F2 (POU class 3 homeobox 2)
- MIA2 (MIA SH3 domain ER export factor 2)
- KCNJ12 (potassium inwardly rectifying channel subfamily J member 12)
- OLFML2B (olfactomedin like 2B)
- THAP11 (THAP domain containing 11)
- SHTN1 (shootin 1)
- CLU (clusterin)
- PIGF (phosphatidylinositol glycan anchor biosynthesis class F)
- KAT8 (lysine acetyltransferase 8)
- ATXN10 (ataxin 10)
- NOSIP (nitric oxide synthase interacting protein)
- IGF1R (insulin like growth factor 1 receptor)
- NEMP1 (nuclear envelope integral membrane protein 1)
- UTP25 (UTP25 small subunit processome component)
- COCH (cochlin)
- CRBN (cereblon)
- KDM4A (lysine demethylase 4A)
- NPHP4 (nephrocystin 4)
- ARIH1 (ariadne RBR E3 ubiquitin protein ligase 1)
- INPP5B (inositol polyphosphate-5-phosphatase B)
- ZXDC (ZXD family zinc finger C)
- IGKC (immunoglobulin kappa constant)
- CFH (complement factor H)
- ELK4 (ETS transcription factor ELK4)
- GNG5 (G protein subunit gamma 5)
- DLEC1 (DLEC1 cilia and flagella associated protein)
- CBLL1 (Cbl proto-oncogene like 1)
- PPP6R1 (protein phosphatase 6 regulatory subunit 1)
- CREB1 (cAMP responsive element binding protein 1)
- CYP1A2 (cytochrome P450 family 1 subfamily A member 2)
- APBA1 (amyloid beta precursor protein binding family A member 1)
- TGFB2 (transforming growth factor beta 2)
- ZCCHC24 (zinc finger CCHC-type containing 24)
- REEP4 (receptor accessory protein 4)
- ELAC2 (elaC ribonuclease Z 2)
- GLO1 (glyoxalase I)
- THAP9 (THAP domain containing 9)
- ZWINT (ZW10 interacting kinetochore protein)
- ZNF646 (zinc finger protein 646)
- ATOSB (atos homolog B)
- PTK2B (protein tyrosine kinase 2 beta)
- OGFOD1 (2-oxoglutarate and iron dependent oxygenase domain containing 1)
- PAX4 (paired box 4)
- WSB1 (WD repeat and SOCS box containing 1)
- HTR3A (5-hydroxytryptamine receptor 3A)
- ZXDB (zinc finger X-linked duplicated B)
- NR4A1 (nuclear receptor subfamily 4 group A member 1)
- MAP2K2 (mitogen-activated protein kinase kinase 2)
- PRY (PTPN13 like Y-linked)
- CPD (carboxypeptidase D)
- MEIS3P1 (Meis homeobox 3 pseudogene 1)
- DPYSL4 (dihydropyrimidinase like 4)
- IGLV6-57 (immunoglobulin lambda variable 6-57)
- ACTL7A (actin like 7A)
- KLF2 (KLF transcription factor 2)
- MTMR7 (myotubularin related protein 7)
- PRPF4 (pre-mRNA splicing tri-snRNP complex factor PRPF4)
- C2CD5 (C2 calcium dependent domain containing 5)
- TDRD3 (tudor domain containing 3)
- NBR1 (NBR1 autophagy cargo receptor)
- KRT6A (keratin 6A)
- CCKAR (cholecystokinin A receptor)
- SLC35A1 (solute carrier family 35 member A1)
- LMO4 (LIM domain only 4)
- ADSL (adenylosuccinate lyase)
- CCL25 (C-C motif chemokine ligand 25)
- TBC1D1 (TBC1 domain family member 1)
- INF2 (inverted formin 2)
- FZD9 (frizzled class receptor 9)
- FSD1 (fibronectin type III and SPRY domain containing 1)

Down-regulated or lower (90):
- AAK1 (AP2 associated kinase 1)
- ABCC8 (ATP binding cassette subfamily C member 8)
- ABCD1 (ATP binding cassette subfamily D member 1)
- ADCY2 (adenylate cyclase 2)
- ADD3 (adducin 3)
- ADGRB3 (adhesion G protein-coupled receptor B3)
- ADSS2 (adenylosuccinate synthase 2)
- AGL (amylo-alpha-1,6-glucosidase and 4-alpha-glucanotransferase)
- AIMP2 (aminoacyl tRNA synthetase complex interacting multifunctional protein 2)
- ALPL (alkaline phosphatase, biomineralization associated)
- AP1S1 (adaptor related protein complex 1 subunit sigma 1)
- AP1S2 (adaptor related protein complex 1 subunit sigma 2)
- ARHGAP25 (Rho GTPase activating protein 25)
- ARMH3 (armadillo like helical domain containing 3)
- ASB1 (ankyrin repeat and SOCS box containing 1)
- ATF7IP (activating transcription factor 7 interacting protein)
- ATP6V0E1 (ATPase H+ transporting V0 subunit e1)
- B4GALT2 (beta-1,4-galactosyltransferase 2)
- B4GALT3 (beta-1,4-galactosyltransferase 3)
- BCAT1 (branched chain amino acid transaminase 1)
- BCL2 (BCL2 apoptosis regulator)
- BDH2 (3-hydroxybutyrate dehydrogenase 2)
- BHLHE40 (basic helix-loop-helix family member e40)
- BLVRA (biliverdin reductase A)
- BMP2K (BMP2 inducible kinase)
- BTN2A1 (butyrophilin subfamily 2 member A1)
- C2CD2 (C2 calcium dependent domain containing 2)
- CALM1 (calmodulin 1)
- CAPRIN2 (caprin family member 2)
- CCNL2 (cyclin L2)
- CDH9 (cadherin 9)
- CDY1 (chromodomain Y-linked 1)
- CHD7 (chromodomain helicase DNA binding protein 7)
- CHL1 (cell adhesion molecule L1 like)
- CIB2 (calcium and integrin binding family member 2)
- CLCN6 (Cl-/H+ antiporter 6)
- CLN3 (CLN3 lysosomal/endosomal transmembrane protein, battenin)
- CLPP (caseinolytic mitochondrial matrix peptidase proteolytic subunit)
- CPNE6 (copine 6)
- DAG1 (dystroglycan 1)
- DEPDC5 (DEP domain containing 5, GATOR1 subcomplex subunit)
- DNAH3 (dynein axonemal heavy chain 3)
- DNPH1 (2'-deoxynucleoside 5'-phosphate N-hydrolase 1)
- DNTTIP2 (deoxynucleotidyltransferase terminal interacting protein 2)
- DPY19L2P2 (DPY19L2 pseudogene 2)
- DUSP4 (dual specificity phosphatase 4)
- DUSP7 (dual specificity phosphatase 7)
- DYNLL1 (dynein light chain LC8-type 1)
- DYRK1B (dual specificity tyrosine phosphorylation regulated kinase 1B)
- EIF4B (eukaryotic translation initiation factor 4B)
- EPHA3 (EPH receptor A3)
- EVA1B (eva-1 homolog B)
- FAM120A (family with sequence similarity 120 member A)
- FGFR3 (fibroblast growth factor receptor 3)
- FH (fumarate hydratase)
- FKBP4 (FKBP prolyl isomerase 4)
- FST (follistatin)
- FYN (FYN proto-oncogene, Src family tyrosine kinase)
- GABRG2 (gamma-aminobutyric acid type A receptor subunit gamma2)
- GFI1B (growth factor independent 1B transcriptional repressor)
- GPI (glucose-6-phosphate isomerase)
- GTSE1 (G2 and S-phase expressed 1)
- HFE (homeostatic iron regulator)
- HMGCS1 (3-hydroxy-3-methylglutaryl-CoA synthase 1)
- HNRNPH2 (heterogeneous nuclear ribonucleoprotein H2)
- IL4R (interleukin 4 receptor)
- LINC00574 (long independently transcribed non-coding RNA 574)
- LSR (lipolysis stimulated lipoprotein receptor)
- MAN2B1 (mannosidase alpha class 2B member 1)
- MLLT11 (MLLT11 transcription factor 7 cofactor)
- NR1H2 (nuclear receptor subfamily 1 group H member 2)
- NR2C2 (nuclear receptor subfamily 2 group C member 2)
- NR2E1 (nuclear receptor subfamily 2 group E member 1)
- OXA1L (OXA1L mitochondrial inner membrane insertase)
- PLXNA1 (plexin A1)
- RETREG2 (reticulophagy regulator family member 2)
- RMC1 (regulator of MON1-CCZ1)
- RPL18 (ribosomal protein L18)
- RPP38 (ribonuclease P/MRP subunit p38)
- SATB1 (SATB homeobox 1)
- SEC61A2 (SEC61 translocon subunit alpha 2)
- SMIM7 (small integral membrane protein 7)
- SNTB2 (syntrophin beta 2)
- STK25 (serine/threonine kinase 25)
- STX1A (syntaxin 1A)
- TFDP1 (transcription factor Dp-1)
- TNFRSF4 (TNF receptor superfamily member 4)
- TOR1A (torsin family 1 member A)
- ZMIZ1 (zinc finger MIZ-type containing 1)
- ZNF862 (zinc finger protein 862)
